Organism: Homo sapiens
Source: Harmonizome dataset Tahoe Therapeutics Tahoe 100M Perturbation Atlas
Set type: drug perturbation
Association: gene-drug perturbation associations by differential expression of gene following drug perturbation
Measurement: gene expression by RNA-seq

Increased expression (100):
ZFP36, TBC1D8, JMJD1C, WWTR1, CD44, ITGA2, RTN4, VMP1, ERRFI1, TXNRD1, ITGB1, PLEKHG2, EEF1A1, MYH9, ASPH, BIRC2, FOSL1, ACTN4, PHLDA1, SPRED2, DDAH1, DGKD, AKT2, CDK19, TMEM41B,
PITPNC1, DNMBP, GPRC5A, MED13L, FNDC3B, IL6ST, FHL2, ITGB5, UACA, SLC4A7, GCNT2, ELL2, SMYD3, PTPN14, FAM3C, RPL3, EFNA5, ARHGEF12, APLP2, RAP1B, PTEN, SMAD3, YAP1, SNX9, ATP13A3,
ANXA2, SESN2, GAPDH, DPY19L1, SLC38A2, ARRDC3, SFTPA2, KLF7, AFAP1, MSN, IMMP2L, MKI67, FTH1, POTEF, EEF2, ITGAV, RERE, SUPT5H, WEE1, CDCP1, MAP3K20, MCL1, ARHGAP29, EPAS1, PPP3CA,
PDE10A, SEMA4B, FAT1, IPO7, BCL2L1, CSNK1A1, ZNF292, ETS1, SEMA3C, NT5E, RNF145, ENO1, TRA2B, CARD18, YWHAZ, SRRM2, ANKRD11, PTK2, ANO6, AVL9, TGOLN2, TM4SF1, EIF4B, PCBP2, PDE3B

Decreased expression (100):
VIM, HSP90B1, AHNAK, HSPA5, TRIO, PTMA, KCNMA1, TMSB10, RPS16, INTS6, CANX, HNRNPA2B1, MYOF, RPS24, ZCCHC7, TPT1, HSPG2, RPL35A, TANC2, SPAG9, ATG7, HSP90AB1, CAVIN1, MORF4L2, TNS3,
PRG2, LDHA, VDAC1, SEPTIN7, NEK10, WSB1, CDK13, NUCKS1, GNB1, NAP1L1, HMGA2, RPL38, SLC35F3, CTSD, RNF220, HSPD1, RABGEF1, MYO1E, MYL12A, PDIA3, NAV2, HMGB1, NUFIP2, ACTG1, RPS27A,
ANKHD1, GOLGB1, MTHFD1L, EEPD1, BZW1, CALR, ARL6IP1, RAB1A, LARS1, DIAPH2, RPL11, HIVEP3, PPP1R10, IARS1, TIAM2, NF1, EHBP1, ZNF546, CTBP2, ARF1, PPP6R3, HSP90AA1, STPG4, PTTG1IP, FBL,
FTL, MYL12B, SPDYA, LRCH3, CALM2, S100A6, S100A10, HDLBP, CMIP, TMEM123, ATM, TBC1D22A, RDX, IER3, COXFA4L3, PGK1, ZSWIM6, DNAJA1, PSMC4, ERO1A, EIF2S2, GOLGA3, CALM1, TAF1D, RSU1

Set: Folic acid_PANC-1
Folic acid perturbation in PANC-1 cell line (Tahoe Therapeutics)
